YAP1
Homo sapiens, Harmonizome dataset LINCS L1000 CMAP CRISPR Knockout Consensus Signatures

Yes-associated protein 1. This gene encodes a downstream nuclear effector of the Hippo signaling pathway which is involved in development, growth, repair, and homeostasis. This gene is known to play a role in the development and progression of multiple cancers as a transcriptional regulator of this signaling pathway and may function as a potential target for cancer treatment. Alternative splicing results in multiple transcript variants encoding different isoforms. [provided by RefSeq, Aug 2013] (NCBI Entrez Gene Database, 10413)

Link: https://ncbi.nlm.nih.gov/gene/10413
Set type: gene perturbation
Association: gene-gene associations by differential expression of gene A following perturbation of gene B
Measurement: gene expression by L1000 assay

Increased expression (249):
GNAS, KRT7, AKR1C3, EIF5A, KRT19, IL1B, BHLHE41, GPNMB, ANXA1, TNFSF10, IGFBP5, POSTN, TLR4, THBS2, DDR2, RARRES1, TPD52L1, TIMM22, EIF2S3, HMGCS2, NRCAM, SAT1, CASP2, G0S2, ALDH1A1,
BAD, NRN1, FOXG1, LUM, AK5, ST6GALNAC2, ALCAM, CLDN7, EIF6, FTH1, SORBS2, PCDH9, CHP1, PERP, UGT2B28, PUF60, TAGLN2, ANO10, TSPO, SLC2A10, KLF6, SGK1, IRS2, ELF3, CSTA,
IFI16, MBD2, GABRP, BMP7, RND3, GLOD4, NQO1, ANPEP, MME, POLDIP2, PDP1, AKR1B10, THEMIS2, TXN, ZNF281, TACSTD2, AKR1C2, H2AC6, ZDHHC6, GPI, PDCD4, SIRPA, ABHD6, ITGB1BP1, CYBA,
BAMBI, TM9SF3, ZMAT3, SPOCK1, NDUFV1, EDN3, SH3BP4, S100A8, FGF9, CTSB, DSP, DEFB1, PIK3R1, ARL8B, ITFG1, MVP, RETSAT, GSTP1, PSAP, CRK, CXCL8, EMX2, DDX11, LGALS4, APOL1,
CA2, GSTK1, EYA2, FDX1, CLCA4, PTPRO, CTSS, LMBRD1, MAOA, ZNF91, DKK3, ARL6IP5, BTG1, FGF1, UCHL1, SCARB2, ZNF365, IL1R1, CLIC4, ATP6V0E2, ARHGAP32, FKBP2, PDIA3, SLC1A1, FXYD3,
KLF5, TMEM100, SNAP25, SPTBN1, SERPINB5, ASPH, CES1, PLPPR4, ST14, SCD5, HIGD2A, AKR1B1, HLA-B, S100A11, KRT8, SEMA5A, TLE5, ALOX5, HSD17B2, PRDX3, IFNGR1, CDKN2A, SLC4A4, MXI1, BASP1,
PHYH, LTF, PTGER4, SLPI, GSDMB, FNDC3B, FAM3C, CEMIP, NEDD9, CFH, MFAP5, VCAN, CYP1B1, PGAP3, SSR3, NCAN, OSTF1, CLMN, RNF128, DYNC1I1, CTSA, GGH, CLDN8, ITGB4, ADAMTS5,
CDK14, ICAM1, ELMO1, CD200, DSTN, ZFP36L2, IVNS1ABP, SV2B, GPX4, GPR137B, KRT23, SOX4, CSRP3, DUSP4, PSCA, SSBP1, MUC5AC, INHBA, SELENOT, DEPTOR, VGLL4, SLC26A3, DNAJB2, RAB40B, ARHGEF3,
TRIM16, SEC62, ERGIC3, HEBP2, AKR1C1, PAPSS1, PPP3CA, CEBPB, RGS4, ADD3, OPN3, H2BC5, GABARAPL1, PCBP2, AGPS, EMP1, PPIF, CHEK2, ADORA2B, TMEM176B, TGFA, ELF1, VSNL1, CTNNB1, MARCKS,
TMEM59, GRIA2, GALNT3, LY96, YWHAB, CMAHP, SPINK4, KRT5, GABRB1, PRKCSH, GRIA1, APLP2, ADM, CLIC5, SHOC2, FADS3, PADI2, JUNB, COX5B, ALDH3A2, PIP, KLF9, TGIF1, OXTR

Decreased expression (248):
DLK1, GAL, MATN2, DNMT3A, PTK2, DES, FERMT2, AKR7A2, RPS4Y1, CACNA2D2, USP7, KLHL23, NELL2, NEFH, ARID4A, CPE, CHKB, ELN, SYNGR3, CRY1, DSG1, SPINK5, GZMK, HERC5, GZMB,
SPRR2B, COL2A1, MAMLD1, CGA, LORICRIN, FLNC, TTN, GZMA, HOPX, BIRC3, ACTA1, SIRT3, SLC37A4, SAMD4A, TNNC2, PI3, BCAT2, CKM, PLK1, TPSAB1, HSPB8, GPC3, POLR3G, APOA2, MFAP2,
MALL, RHOB, CYFIP2, TEAD4, TNNI2, CDC45, PHTF2, CCL19, AHSG, XCL1, NR4A2, GZMH, SPAG1, S100A7, CCNB2, CD3D, ADGRG6, AGR2, SFTPD, FRZB, FST, NKG7, ZBTB20, TRAPPC4, PRDX4,
KRT1, SNX10, AFP, SERPINF1, PDLIM3, FGFR3, SUCO, PDZK1IP1, LPCAT1, NFATC3, SMTN, KLHL21, IDE, NRIP3, PEG3, ESR1, ZNF586, ISOC1, FSTL1, MYBPC2, RRAS2, GARRE1, EEF1A2, ENO3, KLHL41,
DEFB4A, NXN, GAPDH, DSC1, NVL, LTBP1, ABCC4, ITK, GNAO1, UBR4, NFATC4, MYL1, ITM2A, PCSK6, FGFR1, COL4A3, IVL, PPP3CB, THBS4, NKX2-1, SERPIND1, GMPR, MB, CXCL13, PRMT3,
AGT, CTSW, SERPINB9, MYL11, SLURP1, C4BPA, TNNT3, CDKN2C, ZEB1, GNG10, C7, TNNI1, SACS, POGLUT2, BIN1, LSM5, MRPL20, EPHB2, PTPN13, BARD1, CRCT1, EIF1AY, EIF1AX, NMU, ERG,
ABCA3, WWC3, NSD2, NCKAP1, KAZN, CDCA3, MRPS16, TTR, ADCY3, CREBBP, SEPTIN10, TTC39A, EPHX3, AKR7A3, CFB, GCH1, DMBT1, ALDH1A2, CBR3, ALG13, SORBS3, DYSF, SEPTIN7, NSG1, DCHS1,
PAPSS2, GYG1, KIF20A, FAM30A, TOM1L1, AIM2, NDUFAB1, CA3, USP12P1, SLC27A2, CARHSP1, POLR3E, RASIP1, SLC25A15, NANOG, ZNF185, ARHGAP29, MYBL1, SCUBE2, CAD, ICAM2, SMS, LCE2B, FXYD6, REEP1,
NINJ2, CRABP2, CDCA4, SPRR1A, MGRN1, TNS1, MDN1, WT1, PLCXD1, PIK3C2A, LY6D, PLS3, SGMS1, MYH2, IFITM2, ARG1, TNNT1, DDAH1, ADGRA3, LSM6, TENT5C, CIT, KIF23, MMP13, SHCBP1,
SFN, DEGS1, OTUD4, CCL5, TMEM131L, HLA-DQB2, COL9A2, ACD, ARHGAP17, WWTR1, POLR3K, RBPMS, ZC3HAV1, ATP2A1, ZNF266, DEK, AHSP, USP48, RASL12, SGCB, BIRC5, KAT2B, RET
